# Neratinib (maleate)_NCI-H661

Organism: Homo sapiens
Source: Harmonizome dataset Tahoe Therapeutics Tahoe 100M Perturbation Atlas
Set type: drug perturbation
Association: gene-drug perturbation associations by differential expression of gene following drug perturbation
Measurement: gene expression by RNA-seq

Neratinib (maleate) perturbation in NCI-H661 cell line (Tahoe Therapeutics)

Increased expression (100):
CDH10 ERBB4 COL11A1 PCLO IMMP2L PCDH9 CADM2 RALGAPA1 CTNNA2 CDH6 UACA DST COL3A1 COL5A2 RBMS3 LRRC4C SIPA1L3 GALNTL6 BMPR2 HNRNPU RAD51B NTM NEBL SNX6 APP
ADGRV1 HECTD1 BPTF NUCKS1 ANK2 HCN1 PRKD1 PARD3B VPS13B ZMYM2 ROBO1 SMYD3 EIF4G3 H1-0 HS3ST5 UTRN BMPR1A CDC42BPA RIMS2 SAMD4A PRTG RASAL2 PABPC1 NPAS3 MKI67
MPG SLC44A5 SCD HSP90AB1 TOX TRIM2 TANC2 YWHAB MBD5 MAP4 ARID1B RAB31 ZFPM2 YWHAZ PGAP1 METAP2 ASAP1 THOC2 IRF2BP2 EPB41L3 SEMA3C HECTD4 MACF1 TENM2 HSP90AA1
ROBO2 PBX3 TENM3 MTDH ATXN2 SMCHD1 TCF12 NFIA TJP1 CTNNA3 MAML2 SMG1 YARS1 RABGAP1L NHSL1 NSD2 WASF2 MEIS2 GNAS GOLGA4 CLIC4 TBC1D5 CACNA2D1 SSH2 VCL

Decreased expression (100):
- ZNF292 (zinc finger protein 292)
- SPAG9 (sperm associated antigen 9)
- ZEB2 (zinc finger E-box binding homeobox 2)
- PPP1R12A (protein phosphatase 1 regulatory subunit 12A)
- HDAC9 (histone deacetylase 9)
- RPL5 (ribosomal protein L5)
- HNRNPA2B1 (heterogeneous nuclear ribonucleoprotein A2/B1)
- TMSB10 (thymosin beta 10)
- RPL7 (ribosomal protein L7)
- RPS27A (ribosomal protein S27a)
- ELF2 (E74 like ETS transcription factor 2)
- RPL23 (ribosomal protein L23)
- PEG10 (paternally expressed 10)
- MTF2 (metal response element binding transcription factor 2)
- RPS16 (ribosomal protein S16)
- NR2F1 (nuclear receptor subfamily 2 group F member 1)
- KMT2C (lysine methyltransferase 2C)
- MB21D2 (Mab-21 domain containing 2)
- QKI (QKI, KH domain containing RNA binding)
- PNISR (PNN interacting serine and arginine rich protein)
- ISG15 (ISG15 ubiquitin like modifier)
- HSPD1 (heat shock protein family D (Hsp60) member 1)
- WDR43 (WD repeat domain 43)
- SYT1 (synaptotagmin 1)
- MYO10 (myosin X)
- TPT1 (tumor protein, translationally-controlled 1)
- RPL35A (ribosomal protein L35a)
- ZNF608 (zinc finger protein 608)
- HNRNPDL (heterogeneous nuclear ribonucleoprotein D like)
- RPL26 (ribosomal protein L26)
- PRPF40A (pre-mRNA processing factor 40A)
- SLC38A2 (solute carrier family 38 member 2)
- RPS13 (ribosomal protein S13)
- RAB7A (RAB7A, member RAS oncogene family)
- TSC22D2 (TSC22 domain family member 2)
- CBX3 (chromobox 3)
- RBM39 (RNA binding motif protein 39)
- ATG5 (autophagy related 5)
- LRRN3 (leucine rich repeat neuronal 3)
- KDM3A (lysine demethylase 3A)
- VMP1 (vacuole membrane protein 1)
- NFKBIA (NFKB inhibitor alpha)
- ARHGAP15 (Rho GTPase activating protein 15)
- RASA2 (RAS p21 protein activator 2)
- SREK1 (splicing regulatory glutamic acid and lysine rich protein 1)
- SRP54 (signal recognition particle 54)
- BIRC6 (baculoviral IAP repeat containing 6)
- UBE2D3 (ubiquitin conjugating enzyme E2 D3)
- DSTN (destrin, actin depolymerizing factor)
- TMEM64 (transmembrane protein 64)
- RPL37 (ribosomal protein L37)
- RPL37A (ribosomal protein L37a)
- FIP1L1 (factor interacting with PAPOLA and CPSF1)
- USP3 (ubiquitin specific peptidase 3)
- MED13L (mediator complex subunit 13L)
- MNAT1 (MNAT1 component of CDK activating kinase)
- UBE2B (ubiquitin conjugating enzyme E2 B)
- SF3B1 (splicing factor 3b subunit 1)
- SEMA3E (semaphorin 3E)
- JMJD1C (jumonji domain containing 1C)
- SEMA3D (semaphorin 3D)
- RSRC2 (arginine and serine rich coiled-coil 2)
- TRA2A (transformer 2 alpha homolog)
- KIDINS220 (kinase D interacting substrate 220)
- RIOK3 (RIO kinase 3)
- SLC2A3 (solute carrier family 2 member 3)
- SERBP1 (SERPINE1 mRNA binding protein 1)
- VAPA (VAMP associated protein A)
- PDGFC (platelet derived growth factor C)
- GNA13 (G protein subunit alpha 13)
- NBAS (NBAS subunit of NRZ tethering complex)
- ARIH1 (ariadne RBR E3 ubiquitin protein ligase 1)
- ABI1 (abl interactor 1)
- SLC5A3 (solute carrier family 5 member 3)
- FBXO11 (F-box protein 11)
- TAF1D (TATA-box binding protein associated factor, RNA polymerase I subunit D)
- GLS2 (glutaminase 2)
- NDUFV2 (NADH:ubiquinone oxidoreductase core subunit V2)
- HNRNPL (heterogeneous nuclear ribonucleoprotein L)
- RPRD1B (regulation of nuclear pre-mRNA domain containing 1B)
- LUC7L3 (LUC7 like 3 pre-mRNA splicing factor)
- EIF3H (eukaryotic translation initiation factor 3 subunit H)
- PRRC1 (proline rich coiled-coil 1)
- MDN1 (midasin AAA ATPase 1)
- YES1 (YES proto-oncogene 1, Src family tyrosine kinase)
- COX6C (cytochrome c oxidase subunit 6C)
- RLIM (ring finger protein, LIM domain interacting)
- PPP2R5E (protein phosphatase 2 regulatory subunit B'epsilon)
- PABPN1 (poly(A) binding protein nuclear 1)
- CNIH4 (cornichon family member 4)
- USP36 (ubiquitin specific peptidase 36)
- POMP (proteasome maturation protein)
- ZBTB35 (zinc finger and BTB domain containing 35)
- ORC4 (origin recognition complex subunit 4)
- NUP54 (nucleoporin 54)
- USP34 (ubiquitin specific peptidase 34)
- EIF3E (eukaryotic translation initiation factor 3 subunit E)
- CABLES1 (Cdk5 and Abl enzyme substrate 1)
- KLF10 (KLF transcription factor 10)
- ARF4 (ARF GTPase 4)
